Gene set: BRD-K92571446_WZ-3105_BT20_3_h_0.12_um
Species: Homo sapiens
Database: Harmonizome dataset LINCS L1000 CMAP Signatures of Differentially Expressed Genes for Small Molecules
Set type: small molecule perturbation
Association: gene-small molecule associations by differential expression of gene following small molecule perturbation
Measurement: gene expression by L1000 assay

Increased expression (26):
- CXCL12 (C-X-C motif chemokine ligand 12)
- TSPAN8 (tetraspanin 8)
- SORL1 (sortilin related receptor 1)
- IKZF1 (IKAROS family zinc finger 1)
- 1060P11.3
- DEPP1 (DEPP autophagy regulator 1)
- TFF3 (trefoil factor 3)
- LIPG (lipase G, endothelial type)
- THBS4 (thrombospondin 4)
- CXCL2 (C-X-C motif chemokine ligand 2)
- PPBP (pro-platelet basic protein)
- SERPINA3 (serpin family A member 3)
- TM4SF1 (transmembrane 4 L six family member 1)
- HES1 (hes family bHLH transcription factor 1)
- KRT19 (keratin 19)
- GSN (gelsolin)
- SELENOP (selenoprotein P)
- IER3 (immediate early response 3)
- JAG1 (jagged canonical Notch ligand 1)
- COCH (cochlin)
- STEAP1 (STEAP family member 1)
- SOX9 (SRY-box transcription factor 9)
- IL17RB (interleukin 17 receptor B)
- XIST (X inactive specific transcript)
- CD36 (CD36 molecule (CD36 blood group))
- LGR5 (leucine rich repeat containing G protein-coupled receptor 5)

Decreased expression (23):
- TYMS (thymidylate synthetase)
- TUBB6 (tubulin beta 6 class V)
- MAL (mal, T cell differentiation protein (MAL blood group))
- IFITM1 (interferon induced transmembrane protein 1)
- ABCA1 (ATP binding cassette subfamily A member 1)
- TIMM9 (translocase of inner mitochondrial membrane 9)
- JADE2 (jade family PHD finger 2)
- DDX3Y (DEAD-box helicase 3 Y-linked)
- NR4A2 (nuclear receptor subfamily 4 group A member 2)
- CD55 (CD55 molecule (Cromer blood group))
- GRIA2 (glutamate ionotropic receptor AMPA type subunit 2)
- ARID4B (AT-rich interaction domain 4B)
- IRS2 (insulin receptor substrate 2)
- SNAP25 (synaptosome associated protein 25)
- EPS8L2 (EPS8 signaling adaptor L2)
- C6orf62 (chromosome 6 open reading frame 62)
- MAP7 (microtubule associated protein 7)
- DKK1 (dickkopf Wnt signaling pathway inhibitor 1)
- LDHB (lactate dehydrogenase B)
- FTH1 (ferritin heavy chain 1)
- TRIM29 (tripartite motif containing 29)
- UTP14A (UTP14A small subunit processome component)
- EMX2 (empty spiracles homeobox 2)
